Organism: Homo sapiens
Source: Enrichr library LINCS L1000 Chem Pert Consensus Sigs
Set type: genes differentially expressed after treatment with a drug or compound
Resource: https://maayanlab.cloud/sigcom-lincs/#/Download

Up-regulated or higher (245):
SETD6, RDH11, MX1, ISG20, PLAC8, ADGRG6, IFI16, RET, MFHAS1, MB, CDC20, RGS4, S100P, PDZD2, KYAT3, ZHX2, RAB40B, FCGBP, MMP7, ZNF721, S100B, DLK1, LAT2, IFIT1, EVI2A,
ADGRG2, PLCL2, ACP5, PEG3, RNF167, ALDH9A1, IMPDH2, RFTN1, NPY1R, MUC5B, MATN2, ARPP19, IFI44, GPR137B, RBP1, HOXC6, RBM34, HSPH1, PPP2R3C, ABAT, PCDH9, TUBB2B, HBEGF, RAP2A, SCYL3,
POGLUT2, ZNF160, THBD, NANS, ETS1, P2RX5, UXT, HOMER1, SFRP1, IKBKE, STK17A, NBN, NRIP3, NUP58, VAMP1, ADGRF5, GTPBP8, CCNE2, TTC39A, RGS1, TESC, ARL4A, DES, ZBTB1, CD200,
PCCA, CACYBP, PLAT, SCG5, MGLL, SAMD4A, ELF5, BCL2A1, CRY1, HEY1, NAV2, OXTR, BTN3A2, MYBPC1, AMZ2, MT1F, CTSC, C7, LAMA2, NOTCH2NLA, SPAG16, DECR1, SRGN, ARMCX1, SOX10,
TBC1D4, ABCB1, ALCAM, ACAT2, ZC2HC1A, BCAS1, GATA6, MAGED2, MTMR6, EDEM1, EGR2, GUCY1A1, TFF1, NLGN4X, GPM6B, GREB1, F2RL1, PPP1R16B, TIMM17B, RAMP1, PAPSS2, SGCE, MLPH, STK10, MUC2,
LONP2, ADI1, BCHE, ABCG2, PSMB8, CNIH1, TGFBR2, CXCL14, PRR11, CALCRL, PRR5L, PROM1, SELE, TAC1, TMED5, BIRC2, HADH, SLC39A8, BANP, NEFH, MSMB, WT1, PLN, UPP1, PMP2,
PTPRN2, ATP8B1, EEF1A2, TMEM268, PLP1, SMURF2, HSPA2, SV2C, BPHL, CALCA, PARM1, CANT1, IFI27, MYO5C, EDNRB, FAIM, PNMA1, PCSK1N, SPON2, STAG2, MBP, ATP6V1D, DEGS1, PQBP1, NDNF,
TFF3, PCP4, CRABP1, IL6ST, NUBPL, ATP2C2, SNAI2, ICAM2, CDK17, TCTA, VIM, LTB, PTPRE, WWTR1, RABGGTB, HOPX, CHL1, TYRP1, HAUS2, GOLGA8H, XPO7, ASCL1, AKT3, HEXB, MTF2,
FBXW12, AGR2, SPART, IFRD2, LAMP5, CLEC2B, CKS2, TCF21, PRKACB, TOX3, OGN, ARG2, ENPP1, ZBTB20, CCN1, MCTP1, SHCBP1, ST3GAL6, TEX10, ANXA10, ZBTB10, LXN, NEFM, RNF19A, QPRT,
DIRAS3, NPTX2, ZNF226, TM9SF3, FLNC, BMP6, SPOCK2, NUP153, CCN2, PTDSS1, MIA, ELOVL6, PLLP, AGPAT5, SRPX, LY96, TIMM9, TSPAN8, SNAPC1, ARHGDIB

Down-regulated or lower (248):
JCHAIN, NEO1, PRKAR2B, APLP2, SIRPA, ELN, REG1A, NHERF1, GNAS, ZFP36L2, GNA15, DSP, PGD, ADA2, S100A8, CD151, AKR1C2, KCNS3, TM9SF4, RANBP1, TCF4, TIMP3, PERP, CPA3, TSPAN7,
POSTN, TTR, SUN1, APOB, GLUD2, RCAN2, HMGB1, TPD52L1, SPRR1B, IL1RN, MAGEA6, FGG, RRS1, CFD, TPSAB1, ARPC1A, UBE2E3, JUNB, PGAM1, BSG, OLFML2A, IMPA2, CTSG, MID1IP1, KIAA0232,
FAM117A, CHP1, PLD3, CSTA, COL15A1, FGB, PRSS8, TKTL1, ADARB1, ACTB, G6PD, CITED2, PRKRA, SLC16A1, CNOT4, SSX1, VAMP3, ADD3, KRT17, YBX3, VTCN1, SVIL, HOMER3, CD74, MAGEA3,
GLUL, PSG5, DEFB1, EIF2S3, CASP2, RRAS, AKR1C3, CAMK2N1, FEZ1, ELANE, CCN3, NREP, MEIS1, YWHAE, F13A1, CDH6, OSR2, ADM, CNOT3, ATP2B4, HEBP2, CTDSP2, ENAH, AGT, NDFIP1,
ID1, GNB1, CRIP2, SERPINB2, STX1A, DHRS3, CKB, ID2, CAPN1, CASP7, DNAJA3, CST6, ODC1, PIP4K2C, CYB5A, PKM, CDA, EREG, CALR, B4GALT1, EMX2, COL4A5, GDI1, FLNA, LTBP1,
FLOT1, EFEMP1, TPSB2, TLR4, HIC2, FZD5, ACVR1B, PMM2, RTL8C, OS9, GSTP1, RXRA, CRLF1, FTH1, SERPING1, VPS72, RAB25, CES1, ITGA7, ALOX5, PILRB, UCHL1, CLC, TUBB, CDK2AP1,
CST3, S100A9, CEACAM6, PGRMC2, IPO13, EPHX1, PRDM2, HUWE1, ACLY, AKR1C1, TYMP, GNB2, ADIPOQ, PLIN1, CFB, IGFBP5, EMP1, PAPSS1, CALM3, S100A7, GRK2, SPRED2, SH3GLB2, IRS2, VAT1,
DSTN, ANXA2, MAP7, MKNK1, CTSV, ROGDI, SERPINI1, GANAB, RAB5B, KLF9, EMP3, KTN1, MBD2, GABARAPL1, TGFB1, NCOA1, SEMA3A, PIEZO1, TLN1, CS, GJA1, CRABP2, GSR, FBLN1, PRTN3,
MXI1, EHD2, DHCR7, KRT19, GABRE, PCBP2, ACKR3, RTN3, RNASE2, RNASE3, AQP3, KANK1, COL5A2, AZU1, AP3S1, PITX1, NRGN, NOTCH3, FADS3, SORT1, FGFR3, DMPK, TNFSF10, PPL, VCAN,
CDK6, JAG1, SCPEP1, KIF1B, NLRP2, PRKCD, SSBP3, STC2, IFI30, YWHAH, S100A10, ZNF394, ARF3, KRT6A, PRDX2, FASN, BPI, SLC1A3, GPATCH8, TRIB2, PLCB1, MS4A3, CIDEC

Gene set: KU-C103428N
